Set: TGFA-MCF7
Species: Homo sapiens
Database: Enrichr library LINCS L1000 Ligand Perturbations
Set type: genes differentially expressed after treatment with a ligand
Resource: https://clue.io/

Up-regulated or higher (158):
ABAT, ADAMTS1, ADH1B, ADO, AKIRIN1, ALDH3A1, APOD, AREG, ARHGEF12, ATF3, ATP6V0E1, AXL, BHLHE40, BTG2, BZW1, CASP10, CCN1, CCN2, CCND1, CCND2, CCNE2, CHD7, CKS2, COL9A3, CRISPLD2,
CRY1, CTNNB1, CXCL12, CYBA, CYP1B1, CYTL1, DDX21, DHRS2, DLC1, DLX2, DUSP1, DUSP14, DUSP2, DUSP4, DUSP5, DUSP6, EGR1, EGR2, EGR3, EGR4, EIF5, EIF5A, ELOVL5, ENO1, F2RL1,
FAM171A1, FERMT2, FHL2, FOS, FOSB, FOSL1, FUT8, FZD7, G0S2, GEM, GLIPR1, GPRC5A, GPX3, GTPBP4, HBEGF, HES1, HOMER1, HSPA1A, ID4, IER2, IFI27, INHBA, ITM2A, JMJD6, JUNB,
KCNJ16, KIT, KLF10, KLF2, KLF6, KRT14, KRT15, LAMC2, LAPTM4B, LDLR, LIF, MAFF, MALL, MCL1, MPO, MXRA7, MYC, MYH10, NFKB2, NFKBIB, NIBAN1, NKX2-1, NOLC1, NR3C1, NR4A1,
NR4A2, NR4A3, NRIP1, NUP98, PDZK1, PDZK1IP1, PER2, PFKFB3, PHLDA1, PHLDA2, PIP, PLAT, PLEKHB2, PLIN1, PLIN2, PMAIP1, PTER, RBKS, RBP4, RCAN1, REL, RHOBTB3, RPL37A, RPS11, RRS1,
SDC4, SERPINE2, SLC27A2, SLC37A4, SPATA2L, SPRR3, SPRY2, SPTBN1, SRSF6, SRSF7, ST3GAL5, STAT1, STC1, STC2, STK10, STK17A, TEX30, TFPI2, THBS4, TICAM1, TIPARP, TM4SF1, TMEM185B, TNFRSF12A, TOB2,
TPD52L1, TSC22D2, TSPYL5, UBE2C, UCP2, UGT2B28, WDR43, ZFP36

Down-regulated or lower (165):
IGHM TRAPPC3 LYZ CDK14 FLRT2 STAB1 PRRX1 HNMT TPM2 RAI14 GNAS NUPR1 ALOX5AP MINK1 SLC7A11 EPB41L3 GSDMB DMXL2 SLC7A8 EDNRA CXCL10 ARL6IP5 LOC339290 IRAG2 DIPK1A
GOLGA8B MUC5B CXCL13 ADGRL2 CD44 LGR5 CD14 SPINK1 S100P RNASE1 A2M PIK3CA MMP2 CAPZB MAN1A1 GOLGA8A CDC7 PLXNB2 SLC25A4 TRIB3 NDUFS2 VAMP1 PROM1 MMP12 AKR1B10
DEPP1 CENPE C1QA MEIS1 TCN1 S100A9 GABBR2 PVALB TMEM176B LAT2 PLA2G4A PFN2 PID1 RIMBP2 CALD1 CD163 CAMK2N1 CXCL5 FGFR2 TPSB2 MGP COL3A1 SLC2A5 UGDH MRPS16
CDH11 COL4A5 LIG1 MGST3 DHRS7 MED24 LCK PAPSS2 CAST GRB7 IDO1 CHN1 ARNT2 ITGAE PPP1R3C PRAME TPGS2 NPIPB3 SCYL3 MARCHF3 ROBO1 FCN1 PEG10 ARID5B RAB13
ACTA1 FADS2 PLA2G7 SLN NFATC3 EXT1 SPON2 SNX7 DSTN DDR2 SPIB RAB25 EMX2 ORC1 SPOCK1 NEFM MTMR11 SCGB2A1 SHB GLO1 ADAMDEC1 POLG2 S100A6 PEG3 TPSAB1
COPS7A MYL2 VSNL1 SLC6A8 CLTB LIMCH1 PRR15L SERPINF1 GPM6B DLK1 CSF1R NEAT1 LRRC17 FGF9 PRSS12 FCGR3B NDRG1 TGFBI REXO2 CKAP4 GULP1 DOK5 F13A1 SEMA3C HCK
SUPV3L1 MAST2 SDC2 FLRT3 FBN2 TNNT1 BLNK RBCK1 ZNF395 SOD2 CRABP1 HMG20B CSAD LGALS4 NRCAM
